Organism: Homo sapiens
Source: Enrichr library LINCS L1000 Chem Pert
Set type: genes differentially expressed after treatment with a drug or compound
Resource: https://clue.io/

Up-regulated or higher (61):
- SLPI (secretory leukocyte peptidase inhibitor)
- GPNMB (glycoprotein nmb)
- LRIG1 (leucine rich repeats and immunoglobulin like domains 1)
- AZGP1 (alpha-2-glycoprotein 1, zinc-binding)
- TACSTD2 (tumor associated calcium signal transducer 2)
- CXCL9 (C-X-C motif chemokine ligand 9)
- IFI6 (interferon alpha inducible protein 6)
- IFI44L (interferon induced protein 44 like)
- ANXA3 (annexin A3)
- SLC7A11 (solute carrier family 7 member 11)
- COMP (cartilage oligomeric matrix protein)
- HAL (histidine ammonia-lyase)
- TMEM45A (transmembrane protein 45A)
- HSPG2 (heparan sulfate proteoglycan 2)
- PER3 (period circadian regulator 3)
- EPAS1 (endothelial PAS domain protein 1)
- TNFSF10 (TNF superfamily member 10)
- H1-0 (H1.0 linker histone)
- RGS1 (regulator of G protein signaling 1)
- WFDC2 (WAP four-disulfide core domain 2)
- NIBAN1 (niban apoptosis regulator 1)
- PLSCR1 (phospholipid scramblase 1)
- IFI27 (interferon alpha inducible protein 27)
- SERPINB2 (serpin family B member 2)
- DSG1 (desmoglein 1)
- GBP1 (guanylate binding protein 1)
- SPP1 (secreted phosphoprotein 1)
- RAB25 (RAB25, member RAS oncogene family)
- DMD (dystrophin)
- UCP2 (uncoupling protein 2)
- CDR2L (cerebellar degeneration related protein 2 like)
- CTH (cystathionine gamma-lyase)
- RNF167 (ring finger protein 167)
- SLC1A4 (solute carrier family 1 member 4)
- FGFR2 (fibroblast growth factor receptor 2)
- IRF9 (interferon regulatory factor 9)
- GSN (gelsolin)
- DEFB1 (defensin beta 1)
- KLF5 (KLF transcription factor 5)
- IRF7 (interferon regulatory factor 7)
- ICAM1 (intercellular adhesion molecule 1)
- NOTCH1 (notch receptor 1)
- STAT1 (signal transducer and activator of transcription 1)
- BAMBI (BMP and activin membrane bound inhibitor)
- ARG1 (arginase 1)
- MUC1 (mucin 1, cell surface associated)
- ARID5B (AT-rich interaction domain 5B)
- VTCN1 (V-set domain containing T cell activation inhibitor 1)
- IFIH1 (interferon induced with helicase C domain 1)
- NEBL (nebulette)
- CXCL10 (C-X-C motif chemokine ligand 10)
- S100A11 (S100 calcium binding protein A11)
- TSC22D3 (TSC22 domain family member 3)
- INSIG1 (insulin induced gene 1)
- AOPEP (aminopeptidase O (putative))
- FBN2 (fibrillin 2)
- RELB (RELB proto-oncogene, NF-kB subunit)
- SULF1 (sulfatase 1)
- EFNA1 (ephrin A1)
- TNFAIP8 (TNF alpha induced protein 8)
- ENPP2 (ectonucleotide pyrophosphatase/phosphodiesterase 2)

Down-regulated or lower (40):
ADD3, AGTR1, AKAP12, ALDH1A3, CAPRIN2, CCND1, CKS2, DKK1, DNM1L, DPYD, EGR1, FOSL1, GLRX, GUSBP3, HMGA2, HSPH1, ID1, ID3, IGFBP6, IGL, ITGA6, ITGB5, JADE2, JCHAIN, LOC100506168,
LXN, METRN, MRPL12, NETO2, NT5E, PCSK1, PHLDA1, PLAT, SERPINE2, SFRP1, SH2B3, STC1, TCF7L2, TGFBR2, TM4SF1

Gene list: LJP005 HA1E 24H-trametinib-1.11
